Gene list: LY-294002-461
Species: Homo sapiens
Database: Harmonizome dataset CMAP Signatures of Differentially Expressed Genes for Small Molecules
Set type: small molecule perturbation
Association: gene-small molecule associations by differential expression of gene following small molecule perturbation
Measurement: gene expression by microarray

Increased expression (100):
ACSM3, AFF1, AGRN, AKAP8L, AKAP9, AMT, ANG, ARHGEF28, ASB13, ATXN1, BCL6, BGN, BICD1, BMAL1, BMP5, BRAF, C6orf62, CADM3, CAMKV, CAV3, CD2AP, CD4, CD55, CD79A, CDIPT,
CDK19, CDKN1B, CELF2, CFAP74, CHRNA9, CILP, CLEC1A, CMAHP, CPB1, CTBS, CYB5R2, DENND1C, EXTL2, FARP1, FOXA2, GAB2, GABRR2, GK, GPR35, H2BC8, HERC2P3, HHIPL2, HIVEP2, HNRNPD, HOXA9,
IFNA4, IL1RAPL2, INPP5D, IRF8, KLHL24, KLHL35, KRT17, LUZP4, MAGEA5P, MBNL2, MINDY1, MTF1, MXD3, NEDD9, NFAT5, OGT, PAQR6, PEX11A, PIGR, PIM1, PLSCR4, PRDM11, PSG3, PSIP1, PTCRA,
RAB15, RARB, RBKS, RBM5, RNF39, RSL1D1, SFTPB, SLC10A1, SLC13A3, SLC28A3, SLC35F6, SRD5A1, SRSF5, SUCLG2, SYNGR1, TCL1A, TESK2, TFPI, TMEM156, TMEM176A, UBE3A, WASHC4, ZC3H13, ZKSCAN8, ZNF480

Decreased expression (97):
MRPS34, SNRPF, SLC10A3, MPHOSPH10, TRAPPC12, RPE, TNS2, SLC5A6, RPUSD2, BLMH, CNGB3, EMC9, TSSC4, SIAH2, MRPL17, LMNB1, ALKBH4, NIP7, NCF2, P2RY2, RRP9, PWP2, THOC6, SERPINH1, PACSIN3,
BTBD2, GEMIN6, NOL6, CCNO, RRS1, OTUB2, SERPINE1, FAF1, G0S2, UPP1, MYBBP1A, GSTT1, TRAPPC14, PAK1IP1, FCGRT, PES1, MTARC1, DNAJC15, ELAVL2, PLEKHO2, DHX38, DNASE1L2, MRPS2, TMEM127, SLC4A2,
SLC1A3, VIPR1, SLC8B1, HAS2, IFIT1, SPATS2, LDHC, KIFC1, GINS2, GRWD1, ZNF324, MYL3, ZNF696, SMYD5, BCAS4, C3orf18, HP1BP3, REXO4, GRAMD2B, HK2, UBL4A, TSKU, COA7, MFSD12, HIRA,
FASTKD5, PHKG2, LHX6, CNP, CDC42EP1, NINJ1, LRFN4, SH3GL1, TNFRSF12A, HS3ST3A1, SEPHS2, WDR46, PUS1, GBA1LP, NAA15, SLC1A5, SH2B2, POLM, CHKA, TBL3, PHLDA2, GNG11
